Organism: Homo sapiens
Source: Enrichr library FANTOM6 lncRNA KD DEGs
Set type: genes differentially expressed after knockdown, knockout, mutation or overexpression of the named gene
Resource: https://fantom.gsc.riken.jp/6/

Up-regulated or higher (23):
- ADRB2 (adrenoceptor beta 2)
- AOX1 (aldehyde oxidase 1)
- CYFIP2 (cytoplasmic FMR1 interacting protein 2)
- DNAJC6 (DnaJ heat shock protein family (Hsp40) member C6)
- DOCK4 (dedicator of cytokinesis 4)
- FABP4 (fatty acid binding protein 4)
- FKBP4 (FKBP prolyl isomerase 4)
- FZD1 (frizzled class receptor 1)
- KISS1 (KiSS-1 metastasis suppressor)
- LINC02985 (long independently transcribed non-coding RNA 2985)
- LYPD6 (LY6/PLAUR domain containing 6)
- MARCHF4 (membrane associated ring-CH-type finger 4)
- MYEF2 (myelin expression factor 2)
- NT5DC4 (5'-nucleotidase domain containing 4)
- PM20D2 (peptidase M20 domain containing 2)
- PNP (purine nucleoside phosphorylase)
- PSCA (prostate stem cell antigen)
- RASIP1 (Ras interacting protein 1)
- SH3TC2 (SH3 domain and tetratricopeptide repeats 2)
- TMEM171 (transmembrane protein 171)
- UCP2 (uncoupling protein 2)
- ZNF185 (zinc finger protein 185 with LIM domain)
- ZNF702P (zinc finger protein 702, pseudogene)

Down-regulated or lower (92):
- PGAP1 (post-GPI attachment to proteins inositol deacylase 1)
- SYNE1 (spectrin repeat containing nuclear envelope protein 1)
- CDK14 (cyclin dependent kinase 14)
- CEP83 (centrosomal protein 83)
- ALCAM (activated leukocyte cell adhesion molecule)
- EEA1 (early endosome antigen 1)
- PCDHGB7 (protocadherin gamma subfamily B, 7)
- PDE7B (phosphodiesterase 7B)
- DDIT4 (DNA damage inducible transcript 4)
- PXYLP1 (2-phosphoxylose phosphatase 1)
- FBXL4 (F-box and leucine rich repeat protein 4)
- CEP290 (centrosomal protein 290)
- LRRC28 (leucine rich repeat containing 28)
- DCLK1 (doublecortin like kinase 1)
- NUPR1 (nuclear protein 1, transcriptional regulator)
- MIR199A2 (microRNA 199a-2)
- BICD2 (BICD cargo adaptor 2)
- ASPN (asporin)
- FUT8 (fucosyltransferase 8)
- ANOS1 (anosmin 1)
- PPARG (peroxisome proliferator activated receptor gamma)
- DIRAS3 (DIRAS family GTPase 3)
- ANKRD28 (ankyrin repeat domain 28)
- NKTR (natural killer cell triggering receptor)
- SLC35F5 (solute carrier family 35 member F5)
- CFAP44 (cilia and flagella associated protein 44)
- FAF1 (Fas associated factor 1)
- PTPRN (protein tyrosine phosphatase receptor type N)
- TSG101 (tumor susceptibility 101)
- ZSWIM6 (zinc finger SWIM-type containing 6)
- TEFM (transcription elongation factor, mitochondrial)
- HERC4 (HECT and RLD domain containing E3 ubiquitin protein ligase 4)
- ZNF521 (zinc finger protein 521)
- FER (FER tyrosine kinase)
- ZNF680 (zinc finger protein 680)
- SMAP1 (small ArfGAP 1)
- LINC02593 (long independently transcribed non-coding RNA 2593)
- PAG1 (phosphoprotein membrane anchor with glycosphingolipid microdomains 1)
- SYNE3 (spectrin repeat containing nuclear envelope family member 3)
- MGME1 (mitochondrial genome maintenance exonuclease 1)
- MLEC (malectin)
- CTBP2 (C-terminal binding protein 2)
- ZNF875 (zinc finger protein 875)
- CEP170 (centrosomal protein 170)
- ZNF793 (zinc finger protein 793)
- GEMIN8 (gem nuclear organelle associated protein 8)
- TRAM1 (translocation associated membrane protein 1)
- PDE5A (phosphodiesterase 5A)
- ASNS (asparagine synthetase (glutamine-hydrolyzing))
- TSPAN14 (tetraspanin 14)
- BICC1 (BicC family RNA binding protein 1)
- KCNH1 (potassium voltage-gated channel subfamily H member 1)
- HSPB7 (heat shock protein family B (small) member 7)
- DDX60L (DExD/H-box 60 like)
- MCM10 (minichromosome maintenance 10 replication initiation factor)
- LNCOG (lncRNA osteogenesis associated)
- PARP14 (poly(ADP-ribose) polymerase family member 14)
- GLUD1 (glutamate dehydrogenase 1)
- COL18A1 (collagen type XVIII alpha 1 chain)
- BUB1B (BUB1 mitotic checkpoint serine/threonine kinase B)
- BCLAF3 (BCLAF1 and THRAP3 family member 3)
- SEC31A (SEC31 homolog A, COPII component)
- CSRP2 (cysteine and glycine rich protein 2)
- LATS2 (large tumor suppressor kinase 2)
- ARL5AP3 (ARL5A pseudogene 3)
- TRIB3 (tribbles pseudokinase 3)
- ARL3 (ARF like GTPase 3)
- TENT5C (terminal nucleotidyltransferase 5C)
- MFSD8 (major facilitator superfamily domain containing 8)
- C2CD2 (C2 calcium dependent domain containing 2)
- TAB2 (TGF-beta activated kinase 1 (MAP3K7) binding protein 2)
- PCDH10 (protocadherin 10)
- DPYSL3 (dihydropyrimidinase like 3)
- MED14 (mediator complex subunit 14)
- ARMC9 (armadillo repeat containing 9)
- SUFU (SUFU negative regulator of hedgehog signaling)
- MEIS2 (Meis homeobox 2)
- CDH13 (cadherin 13)
- PRKACB (protein kinase cAMP-activated catalytic subunit beta)
- TXLNGY (taxilin gamma Y-linked (pseudogene))
- SFT2D1 (SFT2 domain containing 1)
- ACER3 (alkaline ceramidase 3)
- STARD10 (StAR related lipid transfer domain containing 10)
- BET1L (Bet1 golgi vesicular membrane trafficking protein like)
- SPICE1 (spindle and centriole associated protein 1)
- FAR2 (fatty acyl-CoA reductase 2)
- HSD17B14 (hydroxysteroid 17-beta dehydrogenase 14)
- KIAA1549 (KIAA1549)
- CAV1 (caveolin 1)
- KLHL12 (kelch like family member 12)
- NAE1 (NEDD8 activating enzyme E1 subunit 1)
- SEC24D (SEC24 homolog D, COPII component)

Gene set: RP11-54A9.1-ASO_G0257219_AD_05-DEGs
